Organism: Homo sapiens
Source: Enrichr library L1000 Kinase and GPCR Perturbations
Set type: genes differentially expressed after knockdown, knockout, mutation or overexpression of the named gene
Resource: https://clue.io/

Up-regulated or higher (300):
LOC100130331 HUWE1 SMAD9 FBXL18 TUBB4A RPS14 IFNA6 ACKR2 LENEP AZGP1P1 RPL19 KCND1 ZNF287 ZNF391 H3C6 RPL13A DGKE SH3TC2 RPA4 KAZALD1 RPS16 ATXN8OS KIR3DL3 CRYBG2 SLC25A16
KRT35 GPATCH4 WNT1 OPRM1 KSR1 STOML1 GFRA3 NLGN1 GRM4 RXRG EFR3B ST8SIA2 FBXO22 GRIN2B HRH4 PRO2012 KDM4A H4C7 RXFP3 TRMT9B POLQ KRT38 CEP97 SYT12 FAM204A
TAAR2 GNRHR OR2J2 TUBA8 ADRA1A CCDC28B OR2B6 NME8 TAS2R4 PPP4R4 TEX28 ADCYAP1R1 UBE2A PRKN GPR12 SMAD6 SLC25A30 TIMM8A MTNR1A SEC14L3 DRD3 PLEKHA8P1 FAM182B VWA8 FOXN1
ATXN3 SCRN3 TOP3A ASIC1 LONRF3 CNTLN RRH SCLY KIR2DL1 H2BC15 MAP2K5 SLC14A2 CAPN10 ZNF324B CDX4 GPR63 FOXN3-AS2 SLC25A42 LRRC23 H3-4 BUB1 SPATA6L AKAP5 TNFSF11 OCLM
DHX34 CYP3A43 ZNF764 NRG2 FAM162A HTR1A GRM7 MC5R ATAD5 PECR ACKR5 TAS2R8 SLC38A12 RPS6KA6 KIR2DS3 WNT6 NAA11 ZNF695 KCNA2 OR12D2 ADARB2 BTN2A3P LINC01558 FASLG CCDC144A
TSPY1 CTDSPL FOXD3 LINC03124 DIAPH2-AS1 OR1A2 SLC4A5 GRIN2C OR1A1 KCNE1 IL17A TMOD2 TTPA EIF4EBP2 JAKMIP2 CPN1 BMP8B URB1 SCN11A ZKSCAN8 MTMR8 USP22 FOXB1 MAGIX COA1
SLC4A10 CTAGE1 NOS1 AAK1 ZIM2 RARS2 PLA2G2F CFDP1 PSG1 SLC25A22 ZNF484 ASCL3 ZNF471 BMP8A SHANK2 ADO ARK2N EPS15L1 TTC22 LCOR NPBWR2 SIRPB1 VENTXP1 ZNF355P RUNX2
ZNF835 PIK3R4 TEP1 HR44 SLC5A4 LOC100131298 LOC100131532 PLEKHH3 CCL16 OR10C1 ZNF442 DOCK5 NEUROG3 SBNO1 TAS2R7 CAPN15 COL19A1 GPR50 PARP11 CLDN11 CBX2 GABRB2 TLX2 EIF4E2 NPHP1
MYO19 PHAF1 CCDC30 RARB KIR2DL4 NUDT7 CBLN1 ZNF460 BRAP HEXA-AS1 LY6G6E KIR3DL1 ADRB3 KIR2DS1 KIR2DL3 GPR135 TRPC7 MUSK HFE ELP6 FKRP GPATCH8 HEMK1 GRM6 ATP11A
NCDN TNNI3K BPY2 TRPC3 PSG11 RPL37 DNAAF8 GCNT4 PRPS1L1 SLC49A3 RBMY2FP KIR3DX1 ANKRD34C ST7 PCNX2 ZNF236 DDR1-DT VDAC1 GPR75 C3orf18 SLC30A4 GOLGA6A ADGRV1 TMC7 NEU3
MRPS18C NABP1 FOXO3 LILRP2 PCNX1 MOS TRIP11 ZP2 OR2F1 ITGB1 ANKRD26 HTR4 NCR1 EMC1 KIAA0509 GTPBP1 MMACHC ZNF132 KCNAB3 HTR7P1 HUS1 ITSN2 PCDH11Y HESX1 MCFD2
MTRF1L TRPM3 CRHR2 MAP3K12 LLPH MAGEC3 AKIRIN2-AS1 ZNF550 KLF15 RLBP1 PAX4 FBXO11 LINC00115 KCNH1 NR6A1 AFF4 TAAR3P IRS4 ZNF384 GJB4 TTTY2 FGF16 SCN10A GML BTNL2

Down-regulated or lower (300):
ABCB8, ACADS, ACR, ACTL7B, AFF3, AGRP, AKAP8L, ALPI, ALX3, AMN, APOL5, ARFRP1, ARMCX4, ASCC1, ASIC4, AVPR2, BAZ2A, BCAM, BCL2, BCL7A, BEGAIN, BORCS6, BRF1, BTC, BUD31,
C13ORF41, C22orf46P, CACFD1, CACNA1I, CADM4, CANT1, CARF, CBLB, CCIN, CD44, CDH15, CDK13, CDK19, CDK5R2, CEP135, CFAP410, CHMP1B, CHMP6, CHRNA10, CHRNA4, CHRNG, CIAO1, CLDN14, CMKLR1, CMTR1,
CNPY4, CRBN, CRCP, CREBZF, CRELD1, CRYBB2, CUL9, CXCR5, CYP2U1, CYTH1, DCAF13, DCHS2, DCLK2, DCTN2, DDX18, DECR1, DIABLO, DKFZP434A062, DNAH17, DNAJB12, DNM1, DOHH, DYRK1B, EIF3A, EMC3,
EML3, EPO, EXOC5, FAAP24, FAM182A, FAM66D, FBXO24, FCHSD2, FOXP3, FSTL4, FUT5, GAL3ST4, GGTLC2, GJA8, GNL3LP1, GOLGA2, GPR31, GRIK1, GRIK5, GSG1, GUCY1A2, HDAC2, HGC6.3, HIF1AN, HLA-DOA,
HLA-DRB6, HR, HSPBAP1, HTR6, HTR7, ICOSLG, IL12A, INF2, IRGC, ITPK1, KAT5, KCNIP2, KCNJ5, KCNQ4, KLF12, KRT83, LHX1, LILRB5, LIMS2, LMF2, LOC400084, MAEA, MAPK11, MAPKAP1, MAX,
MDM4, MEPCE, MKRN3, MMP25, MPPED1, MROH7, MRPL19, MSI1, MTHFD2L, MYL10, MYL7, MYO9B, NAGLU, NCAPH2, NCOR2, NDUFA9, NDUFAF5, NEMP1, NEU2, NEUROD2, NFATC1, NFKBIB, NFKBIL1, NFYA, NGDN,
NHERF4, NOVA2, NPPA, NPTX2, NRF1, NUDT18, NXPH4, OGG1, OR7A17, OSBPL10, OSBPL7, OXCT2, P2RX3, PART1, PCDH12, PCDHA2, PCDHB12, PCMT1, PDGFB, PDX1, PFKFB2, PGK2, PHF3, PICALM, PITX3,
PLA2G15, PLAAT2, PLPPR2, PLSCR2, PMS2P1, PMS2P3, PMS2P5, POM121, POP4, POR, POU2F2, PPARA, PPP2R5A, PPP2R5E, PRAMEF12, PRELID3B, PRKACG, PRPF18, PSMD2, PSMD5, PSORS1C1, PSPN, PTPRC, RAB40A, RAB4B,
RAI1, RAN, RANBP3, RASA3, RASGRP2, RBP3, RCE1, RGCC, RGS2, RGS6, RND3, RNF31, ROBO4, ROM1, RPGRIP1, RPSA, RRP9, RSRC1, RSU1, RTN2, RUFY3, SAA3P, SBF1, SCAMP1, SDK2,
SENP6, SGSM3, SHCBP1L, SIPA1L3, SIRT5, SLC12A4, SLC12A9, SLC22A6, SLC26A1, SLC28A1, SLC34A1, SLC35A2, SLC35C1, SLC5A2, SLC9A7, SNAPC4, SNRNP27, SNTG2, SPDEF, SPTLC1, SRBD1, SRF, SSTR3, TAF9B, TBX4,
TCEA2, TESPA1, TGOLN2, TIMM9, TMEM127, TNFRSF13B, TNRC6B, TNXB, TOP6BL, TRAF2, TRAF6, TRBC2, TRBV10-2, TRIM36, TRMO, TRMT61A, TSSK1B, TTLL3, TUBA3C, TUBB7P, TULP2, TUT1, UBB, UBE2G2, UBXN1,
UCP1, UCP3, UGP2, URI1, USP34, VAV1, VPS41, VWA7, WDR48, XPC, XYLB, YIF1B, ZBTB14, ZBTB22, ZC3H7B, ZCWPW1, ZER1, ZFHX2, ZFPL1, ZNF148, ZNF510, ZNF768, ZNF821, ZPR1P1, ZSWIM8

Gene list: KCNMA1 knockdown 96h HCC515
